BRD-K42489623_-666_HEPG2_6.0_h_10.0_um
Homo sapiens, Harmonizome dataset LINCS L1000 CMAP Signatures of Differentially Expressed Genes for Small Molecules

Set type: small molecule perturbation
Association: gene-small molecule associations by differential expression of gene following small molecule perturbation
Measurement: gene expression by L1000 assay

Increased expression (43):
- CHI3L1 (chitinase 3 like 1)
- AKR1C1 (aldo-keto reductase family 1 member C1)
- S100A8 (S100 calcium binding protein A8)
- TSKU (tsukushi, small leucine rich proteoglycan)
- IGHD (immunoglobulin heavy constant delta)
- AKR1B10 (aldo-keto reductase family 1 member B10)
- TMEM176B (transmembrane protein 176B)
- HOPX (HOP homeobox)
- HSPA6 (heat shock protein family A (Hsp70) member 6)
- G6PD (glucose-6-phosphate dehydrogenase)
- SPRR3 (small proline rich protein 3)
- LPAR1 (lysophosphatidic acid receptor 1)
- UGDH (UDP-glucose 6-dehydrogenase)
- ABHD4 (abhydrolase domain containing 4, N-acyl phospholipase B)
- GNA15 (G protein subunit alpha 15)
- 1060P11.3
- CA9 (carbonic anhydrase 9)
- SFTPB (surfactant protein B)
- NSG1 (neuronal vesicle trafficking associated 1)
- FAIM (Fas apoptotic inhibitory molecule)
- HMOX1 (heme oxygenase 1)
- ALDH3A1 (aldehyde dehydrogenase 3 family member A1)
- ME1 (malic enzyme 1)
- AKR1C2 (aldo-keto reductase family 1 member C2)
- SLC7A11 (solute carrier family 7 member 11)
- SFN (stratifin)
- COXFA4L2 (cytochrome c oxidase hypoxia associated subunit FA4L2)
- MAPKAPK5 (MAPK activated protein kinase 5)
- AKR1C3 (aldo-keto reductase family 1 member C3)
- KRT6A (keratin 6A)
- GCLM (glutamate-cysteine ligase modifier subunit)
- TXNRD1 (thioredoxin reductase 1)
- SFTPA2 (surfactant protein A2)
- CD163 (CD163 molecule)
- UCHL1 (ubiquitin C-terminal hydrolase L1)
- TRDV3 (T cell receptor delta variable 3)
- GCLC (glutamate-cysteine ligase catalytic subunit)
- NR0B1 (nuclear receptor subfamily 0 group B member 1)
- VEGFA (vascular endothelial growth factor A)
- HPGD (15-hydroxyprostaglandin dehydrogenase)
- PFN2 (profilin 2)
- PXMP2 (peroxisomal membrane protein 2)
- FUT1 (fucosyltransferase 1 (H blood group))

Decreased expression (30):
ADH5 ANXA3 AREG CXCL12 DLD DLG5 DMD EMP1 GADD45B HOXC6 IFI27 IFI6 IFIT1 ISG15 LGALS1 MFAP5 MMD MX1 PDCD4 PRKAR2B PSPH QPRT STAT1 STOM TGFBR2
TRIM22 TSPYL5 VTCN1 ZBTB18 ZNF217
